Set: Mefenamic-Acid
Species: Homo sapiens
Database: Enrichr library LINCS L1000 Chem Pert Consensus Sigs
Set type: genes differentially expressed after treatment with a drug or compound
Resource: https://maayanlab.cloud/sigcom-lincs/#/Download

Up-regulated or higher (245):
ACKR1, ACSBG1, ADGRG6, ADIPOQ, ADM, AGL, ALCAM, ANXA1, APMAP, ARHGDIB, ARHGEF4, ASPH, B4GALT6, BAALC, BCAP31, BDNF, BLNK, BTBD3, BTG3, CALML5, CASP2, CBFB, CBR3, CBX6, CCNE1,
CCNL1, CD36, CD59, CD79B, CD9, CDC42, CDH2, CEACAM8, CEBPD, CFD, CHPT1, CHRDL1, CIAO3, CKAP4, CLCN7, CLPX, CLU, CNPY3, COQ8A, CRISP3, CSGALNACT1, CSPG4, CST3, CSTA, CXCL14,
CXCL5, CXCL8, CYFIP1, CYTL1, DCK, DCUN1D4, DDRGK1, DDX3X, DEFA4, DKK1, DLK1, DUSP6, E2F2, E2F8, ECE1, ECHDC1, EDNRB, EIF2S3, EIF5A, ELANE, ELF3, ELF5, EMP1, EPB41L4B, EPCAM,
ERAP2, EREG, ERG, ERGIC2, EZR, F2RL1, F5, FABP4, FBXO5, FBXW7, FCN1, FGF13, FHL1, FOSB, FUBP1, G0S2, GAPDH, GINS3, GLTP, GOLGA8A, GPX4, GRB14, GRN, HIGD1A, HLA-DPB1,
HLA-DRA, HNRNPH1, HNRNPL, HOPX, HSD17B2, INHBB, ITGA6, ITGB3, KANK1, KCNN4, KDM6A, KIF18A, KLF2, KMT5A, KRT13, KRT14, KRT15, KRT7, KRT81, LBP, LDHB, LTB, LYZ, MAGEA12, MAGEA3,
MAGEA6, MAMLD1, MBD2, MCCC1, MCOLN1, MFAP3L, MFGE8, MFSD1, MGLL, MICALL1, MMP16, MRTFB, MS4A1, MSL1, MYBPC1, MYLK, NETO2, NFIB, NLRP2, NNMT, NOL12, NUTF2, ODAM, OFD1, OGDH,
OPHN1, ORC6, PAX5, PCDH9, PDAP1, PDCD4, PERP, PEX11A, PF4, PFDN6, PFKL, PHLDA1, PIP, PLEKHM1, PLIN1, PLK1, PNISR, PNN, POLG2, POU2AF1, PPARG, PPBP, PPM1F, PRAME, PRR4,
PRRX1, PTGES, PTGS2, PXMP2, PYGB, QPCT, R3HDM4, RAD23B, RAD51AP1, RAG1, RANGAP1, RBM34, RCN2, RELB, RGCC, RRP8, S100A12, S100A9, S100P, SCAND1, SCD5, SCEL, SCRG1, SDC1, SEC62,
SELL, SFRP1, SHC1, SHCBP1, SLC20A1, SLC31A2, SNCG, SOX9, SPARCL1, SRSF5, ST3GAL5, STK10, STK32B, STX7, SYNRG, TBCA, TCF4, TCTN2, TF, TFAP2C, TFRC, TMED3, TMPRSS11E, TPD52L1, TRAF4,
TSC22D1, TSC22D2, TSPAN13, TXNRD2, UBE2E3, UFD1, UGT2B28, UPK1B, UST, VAT1, VPS35, VWF, YAF2, ZBTB18, ZMYND8, ZNF107, ZNF552, ZNF586, ZNF721, ZYX

Down-regulated or lower (248):
NFASC, ALDH1A2, ARMCX3, CPVL, XCL1, AGAP1, HEPH, MRPS16, SLC1A3, CDR2L, SERPINB6, IFITM3, SERPINF1, TIMM9, CCNB2, F3, CGA, FMOD, COLEC12, UBR4, MRPS2, NHERF1, SNAI2, PDGFRA, STON1,
DNAJB9, CASP10, NUP85, PAAF1, RNH1, PCK2, COG5, HSPA5, C1QB, PCLAF, ZIC1, FCGR2A, LAT2, ZFP36, DACH1, FBP1, CDC42EP3, GALC, SLC7A11, IER5, NUPR1, SPAG16, RARRES2, LPAR6, JPT1,
SPEN, SMYD3, KDM5D, TNNT1, PDLIM3, CERS6, HYOU1, VEGFA, XK, ANK2, ALOX5AP, CFI, CFB, MTMR11, MAN1C1, TIMP1, LGALS1, ABL1, TMEM176B, RAB6A, TOM1L1, CDKN3, SERPINH1, RCAN2, PIEZO2,
RTN2, ENPEP, NEFH, OPN3, GSDMB, TGFBR3, PTGIS, TSPAN8, IGFBP5, MYO1D, NOL3, HNMT, SLC39A4, SIX2, RHOBTB1, MUC13, NXN, TFF3, LBH, FZD2, OSBPL9, HSPA6, SPOCK2, CCND2, BASP1,
SQLE, CCL4, CLTC, P3H2, IL32, CCL20, CKB, PPARD, KLK5, STYXL1, DNAJB1, BTG2, IFITM1, DPYD, CHN2, OLFML2A, DNAJC12, ENC1, SLC24A3, GAS1, PEG10, COG7, STK26, DDIT4, PNMA1,
RYBP, AHCYL2, TGFBI, QPRT, YTHDF1, PPM1H, RPS4Y1, EMX2, AKR7A2, SH2D2A, HERPUD1, RASSF4, RCBTB2, HMGCS1, KIF1A, SMAD7, AKR7A3, AGR2, FCGR2B, ACTC1, PAK1, ARG2, DCN, A2M, MSLN,
IFITM2, IDO1, ZBTB20, CDC20, DDX3Y, CPM, RNF19B, PGAM1, ANKRD10, WIPI1, RNASE6, MSRA, KCTD12, RAB33A, TPM4, SSH1, NPR3, IRF9, TRIM36, AGTPBP1, ENPP1, CACNA2D2, BCAM, CD300A, FOLR1,
PRSS8, RPS6KA2, CCDC86, PDE4A, EFNB2, CCNG2, EIF1AY, ATP5PD, SCG5, LDLRAD4, PEG3, CYB561, ARMCX1, MS4A4A, TES, CEMIP, NELL2, SLA, SLC39A6, IGFBP2, MLPH, ITGB4, ASRGL1, CRABP2, CTSK,
EIF5, SRPRA, RBP1, SEMA3C, RNASE1, P2RX4, TCEAL9, SYT1, TMEM176A, PTGER4, RAP2A, ARMCX2, ASS1, CA11, LCP2, FCGR2C, PTN, HMOX1, TPPP3, TRIP6, CLIC5, OLFM1, TLR4, P2RX5, MAF,
KLF9, MSRB2, PTPRN2, ISLR, DENND1B, YME1L1, KIF5C, ADA2, SULF1, AGT, PDZK1IP1, TIMP3, SLC7A8, LGALS3BP, SLC4A4, GNA15, FCGBP, WT1, EYA1, IRS2, SPRED2, ITM2A, PRUNE2
